Organism: Homo sapiens
Source: Enrichr library Sciplex Drug Perturbation Signatures 2025
Set type: genes differentially expressed after treatment with a drug or compound
Resource: https://jaspar.elixir.no/

Up-regulated or higher (500):
AARS1 ABCD3 ABHD12 ABL2 ACER3 ACIN1 ADAMTS6 ADAMTSL4 ADARB1 ADNP ADORA2B AFF1 AFF4 AHCYL2 AIG1 AKAP8L ANKIB1 ANKRD26 ANKS1A ANKS3 AQR ARHGAP17 ARHGAP21 ARHGEF2 ARID4B
ARMC10 ARPP19 ASAP1 ASCC3 ASPH ATF7IP2 ATG5 ATG7 ATM ATP13A2 ATP13A3 ATP6V1A ATP6V1H AZIN2 BACH2 BAZ2A BCL2L1 BID BORCS5 BRAF BRWD1 BTBD1 CA8 CAB39 CAMK2G
CAMKK1 CAPN7 CAPZA1 CASK CC2D1A CCDC138 CCDC32 CCDC91 CCNY CD53 CDK11B CDK19 CDKAL1 CEP162 CEP250 CEP350 CEP76 CEP95 CHD4 CHD6 CLASP2 CLEC16A CLIC4 CMC4 CMIP
COLGALT1 COMT COX6B1 CPED1 CPNE7 CREBBP CREBRF CSDE1 CSNK2A2 CTBP2 CTCF CUL1 CXXC5 DCTN2 DDI2 DDX46 DDX6 DENND4A DENR DIAPH1 DIDO1 DIP2A DIP2B DLAT DLGAP3
DMXL1 DNAJC1 DNAJC7 DNM1L DNMT1 DYM DYRK1A E2F3 EARS2 ECE1 ECPAS ECT2 EDEM3 EIF2AK1 EIF2B1 EIF2S1 EIF3A EIF4A3 ELOVL6 EPB41 EPRS1 ERGIC2 ERMP1 ESD ESRRB
EVI5 EXOC6B EXPH5 EZH2 FAM135A FAM222B FARS2 FBXO11 FBXO31 FBXO42 FKBP5 FLOT2 FNBP1 FNTA FOXN2 GALE GALNT10 GAPVD1 GATA2 GATAD2A GATAD2B GBE1 GDNF GEMIN5 GLUL
GNB1 GNPTAB GOLGA4 GOLIM4 GPALPP1 GPBP1 GPR107 GSE1 GSPT1 GSTCD H2BC15 HECTD4 HERC2 HIBADH HNRNPR HNRNPU HS2ST1 HSF1 HSPG2 HYCC2 IFT46 IGF2BP1 IGF2BP3 IKBKB IL10RB
IL12RB2 IP6K1 ITGAV ITSN2 JARID2 KANSL1 KATNBL1 KDM1B KDM2A KDM2B KDM5B KDM7A KIAA1958 KIF14 KLHDC10 KLHDC3 KLHL5 KMT2E KNTC1 KPNA3 KPNA6 KPNB1 KSR1 KTN1 LARP1
LARP1B LATS1 LDLRAD3 LETMD1 LIMD1 LMBR1 LNPK LOC112694756 LRIF1 LSR LTBP4 LUC7L3 LYRM7 MACROD1 MAN1A1 MAP3K14 MAP3K2 MAP3K4 MAP4K3 MAP7 MAPK1 MARCHF6 MAVS MBNL1 MBTD1
MCM3AP MDN1 MEF2C MFSD11 MFSD12 MINDY2 MKRN1 MLXIP MPC2 MRPL20 MRPL4 MRPS18B MRTO4 MSH2 MTDH MTHFD1 MTREX NAA25 NAA50 NAT10 NAV1 NBAS NCAPD3 NCOR1 NEDD4L
NGLY1 NIPBL NLK NLRP1 NOC2L NOL10 NOL4L NPEPPS NR2C2 NR6A1 NUCKS1 NUDCD3 NUDT3 NUDT5 NUP107 NUP153 NUP188 NUP210 ODR4 OGA OLA1 ORC3 OS9 OSBPL8 P4HA1
PBRM1 PCYT1A PDE3B PDPK1 PDPR PDSS2 PDZD8 PHLPP1 PHTF1 PI4KA PIBF1 PICALM PIGL PIK3R1 PIP4K2A PITPNB PITRM1 PJA2 PLAGL1 PLOD3 PMPCA POLE POLH POLK POM121C
POTEF PPARD PPM1F PPP2R2D PPP4R3A PPP6C PPP6R3 PRDM10 PRELID2 PRKCB PRKDC PRPF8 PSMA4 PSMA5 PTGES3 PTP4A2 PTPN18 PTPN4 PUM1 PUS7 RAB1B RAB27B RABGAP1 RAD23B RAI1
RANBP2 RANBP9 RAPGEF2 RARS2 RB1CC1 RBBP4 RBM26 RCC1 RCOR1 RERE RFX7 RICTOR RLF RMND5A RNF182 RNF213 RORA RPL23A RPL27 RPL28 RPL31 RPL35 RPN1 RPS28 RPS6KB1
RRP12 RRP36 RSL1D1 RTCB SAMD4A SAMD4B SBNO1 SCAF11 SCAND3 SCFD2 SCMH1 SEC13 SEC24C SEC62 SECISBP2 SENP6 SERPINB9 SETD3 SETDB1 SFMBT2 SFXN5 SGMS1 SIL1 SIRAL2 SLC13A3
SLC16A1 SLC20A2 SLC25A1 SLC25A16 SLC25A2 SLC25A42 SLC2A3 SLC5A3 SLC6A4 SLC6A6 SLC6A8 SLC8B1 SMARCA4 SMARCC1 SMC4 SMG5 SMG7 SMG9 SMYD3 SNRPA1 SNX3 SNX8 SORBS1 SORT1 SP100
SP3 SPAG9 SPC24 SPCS3 SPIRE1 SPTBN1 SQSTM1 SRPK2 SRRM2 SSBP2 SSR2 STAT3 STAU1 STRBP STRIP2 STX5 STX6 SUN1 SUPT16H TANK TAX1BP1 TBC1D5 TCF7L2 TENT4B TENT5A
TFDP2 TFPI TFR2 TFRC THOC1 TLK1 TM9SF2 TMC6 TMEM184C TMEM267 TMEM67 TMEM87A TNIP1 TNRC6A TOGARAM1 TRAF6 TRIM33 TRPC4AP TRPM7 TRPS1 TSPAN3 TTBK2 TTC14 TTC17 TUBD1
TYK2 TYRO3 TYW1B UBAP2 UBE2G1 UBE2O UBE2Q2 UBR2 UBR5 UCHL5 UFD1 UIMC1 URI1 USP22 USP34 USP6NL UTP14A VAPA VGLL4 VIRMA VPS13C VTI1A VWDE WAC WDR26
WNK1 WNT5B WRN WWOX XPO1 XPO4 YARS1 YES1 YWHAG ZDHHC14 ZDHHC5 ZFAND6 ZFC3H1 ZFP91 ZFR ZFYVE28 ZNF106 ZNF148 ZNF169 ZNF207 ZNF37A ZNF804A ZNF83 ZNRF3 ZRANB2

Down-regulated or lower (498):
APBA2 CR1L ARPC1B KRT8 PPP3CC SETD2 ERICH1 FNDC3B YARS2 CLASP1 CARS1 MSI2 OSBPL6 BCAT1 AAK1 ABHD2 WASF2 CEP128 PHKB PTH2R ETV6 TPR ADAT2 NCOA1 GLO1
BRD2 TMEM167A ERI3 JMJD1C TAF2 GCLM LTBP1 SNX29 PRKAR2A TCP1 KIAA0319L IPO7 SPIDR BLTP1 CALN1 EXOSC1 RPS11 ACTN4 ARID3A RPLP0 DNAJA3 RPL30 KRIT1 PHACTR2 PTK2
ANP32B SFSWAP CEP170 PCMTD1 EIF1 KBTBD2 PPP2R5A ELOF1 MYO1E TENT2 NFATC3 ANO10 SDF4 PARD3B PLD3 CUL3 TYW1 CPSF2 ZNF609 NR3C1 DNAJB12 TBL1XR1 EFL1 GTSF1 MKI67
ELOVL5 CPSF7 PRRC2C TTF2 TPM3 UEVLD ZMYM4 RETREG3 ELP3 NUSAP1 GABPB2 SRSF10 HERC1 PKIB SF3B3 TCAIM DNAH14 MEIS2 LEPROT MIPOL1 UBN2 FN1 IL6ST OCIAD1 SLC25A37
GALNT15 XRCC4 NR1H2 DNAJC2 MAP3K7 CAPZA2 AGPS RCCD1 DNAJC9 SSR1 NFIA RAD54L2 NUP43 NKTR ARFGEF2 POT1 TNPO3 CDK12 UBE3C TPT1 LARP4B LRRFIP2 MLLT6 FAF1 TRIP12
HELZ PNPT1 SIPA1L1 CLOCK LRP5 ST3GAL3 TRIM37 STXBP5 BLVRB NCOA4 KALRN ZBTB35 MRPL13 KAZN HSPA5 MICAL2 CCDC88A PPP1R9B CCND3 GABRG3 UBE2R2 MARCHF3 LRP12 YTHDF2 MTCL2
GALNT2 AHCTF1 PRKCA VTA1 SLC22A4 CLIP1 MGA GNL2 DYNLL1 EPM2AIP1 ZNF638 RAD9A APLP2 FLNB GOT2 MBD5 HSPA8 KIF2C TNIK RAP1A RHOA ARID2 GART ADCY8 ROCK2
FUBP3 RBMX DHFR TAC4 ELF2 CLSPN IARS1 PPP4R1 WDR20 COP1 HLTF UBE2K OGDH MAST2 STAT5A DOCK11 TRIM4 OPA3 RHCE BSG CMC1 ARHGEF7 MAD1L1 GRAMD1A KDM4C
ACSM3 LYRM4 ZBTB11 SLC30A6 NDE1 DSTYK CCDC12 KLF1 AGPAT3 GOLGA2 POLA1 MBNL2 BMPR2 METTL5 TTLL10 EIF4G1 LDHA ZC3HAV1 FOXO3 SHOC2 ZYX SYK TIAM2 EPS15 ARHGAP6
HBG1 WDR59 EFTUD2 SUPT20H HBS1L REPS1 H4C3 XRCC2 NFATC2 ARID1B CFLAR PRKAR1B DCAF5 ZNF721 SEC63 ATG10 BAZ2B HBG2 LRCH3 VIM SKA2 ERCC8 WARS2 LIN28B BICD1
PTEN SLC7A11 SYNGAP1 CDC42BPA DCAF1 SLC30A5 ARL5A WWC2 TET1 ANGPT1 NUP98 IMMP2L ADGRB3 QRICH1 COA1 TMOD1 MAPK14 OST4 TGOLN2 DCHS2 UBQLN1 PWP1 PLEKHB2 DCAKD DENND1B
PITPNA CORO2A ZNF280D RANBP3 CMSS1 MOB3B CCT3 HIPK2 CENPE NEMP1 NUBPL BLZF1 INSIG1 VCL TBCE WASL ADGRV1 ANAPC5 EXOC4 KRT18 RHD CASS4 RPL4 ATXN7L1 AGL
VPS13B SIK2 NSMCE2 PPP1R12A GAPDH THUMPD1 RPL5 PANK3 RAP1B TERF2 KHDRBS1 HLCS ZEB2 RPS8 NCOA3 CDK13 ESYT1 TJP1 RPL34 RNF214 ARHGAP12 EXOC6 ATAD2 NBEAL1 RPL36A
ATP6V1E1 EZR ZFAND3 RPS18 TAF1D CDC45 ABL1 ACTN1 GFOD2 MSH3 CUL2 ERP44 ST6GAL1 CLCN3 IPO11 KIAA0232 EYA3 STAG2 NCALD LIMS1 MFHAS1 HPS1 EIF4G3 GABRE GLMN
TMEM161B RPLP1 NCR3LG1 PCDH9 RABGAP1L ITFG2 CACUL1 TRIM27 ZFPM2 MAML2 RIPK1 AKAP9 USF3 RPS7 NSMAF CERT1 LRBA HADHB INTS9 TMEM116 LZIC USO1 PLIN3 PRPF40A RAD21
DHDDS HSPA9 H3-3B COX7A2 TMEM135 STARD3 SLA2 USP15 SCD RSRC1 DYNC1H1 CBFA2T3 SRBD1 TXNL4A SLC39A11 ITGA2B SENP5 ANK3 SCAI UQCRC2 TTC7B TAOK3 EWSR1 MFN2 GANAB
UBR3 ITGA5 CHST11 BICRAL TUBB LONP1 ECHDC1 CLINT1 HDLBP SPG11 MTOR AP2M1 CSPP1 GFOD1 CRKL SERPINH1 MEF2A TSLIG1 RHOBTB3 CDC27 PPP2R5C SQLE IGF2BP2 DDX56 ICA1
NVL KMT5B CDC50A PPIL2 USP48 MAP1B ACSL3 KDELR1 RPS12 GNGT1 LRRC61 TPX2 MVD RPS29 TMEM39B MGME1 POLR1A NRDC UBXN4 DNMT3B SEMA4B SLC39A9 PTPRC XPR1 FBXL2
KNL1 ABCC4 PLCB1 CENPK UQCRC1 HSP90AA1 ZBTB38 MLEC LYN CPEB4 USP9X OXNAD1 FBXO28 BMP2K MKLN1 TNRC6B BUB1B UPF3B MAP4 AGO3 TBL1X KLF3 PLCL1 MICAL3 MACF1
PRPF38B FOXK2 EEF1D TLN1 PTPRJ DHX9 AK1 PDLIM5 FANCI CBX3 PPP1CA TIMP1 ARL15 CTIF PDIA6 ROCK1 FLNA KMT2C DDX24 GLYR1 PUM3 SLC44A2 NFAT5

Gene set: K562 SB431542 100NM 24H
